Organism: Homo sapiens
Source: CM4AI KOLF21J CRISPRi Gene Perturbation Atlas, Harmonizome

Up-regulated genes (269):
ACAN, ACOT1, ACP4, ADAD2, ADAM2, ADCY4, ADGRL1, AICDA, AKR7A3, ALLC, APLNR, APOC2, APOL6, APP, ARFGEF2, ARHGAP1, ATP13A2, ATP5MGL, ATPSCKMT, BCAS1, BCO1, BIRC3, BMP5, BRDT, BRINP3,
BSX, C10orf67, C17orf58, C1QTNF9, C22orf31, C22orf42, C6orf118, C7, CACNA1I, CACNB1, CALHM1, CARD10, CCDC93, CCER2, CCN5, CCNB3, CD160, CD28, CD68, CEP295, CFAP119, CFAP184, CIROZ, CITED1, CLEC17A,
CLEC2A, CLEC5A, CLRN1, CNTF, COX7A1, CPHXL, CSF3, CSF3R, CTNNB1, CYP2S1, CYP3A4, DACH1, DDTL, DDX4, DIRAS1, DNAJB11, DNAJC8, DRD2, DSC1, DSG1, DUSP4, DYDC1, DYNC2I1, E2F4, EBF3,
ELAVL4, ELMO1, EMX2, ERG, ERICH6, EVPLL, EXOC3L4, FAM163A, FAM177B, FAM209A, FAM221B, FAM86B1, FBXL5, FCAR, FLG, FMO1, FNDC11, FOXG1, FPR3, FRA10AC1, FREY1, FRK, FRY, FSTL3, FZD2,
GAK, GATA2, GBP2, GBP6, GCOM1, GDNF, GDPD3, GID4, GJB4, GLI2, GLYAT, GMNC, GOLGA5, GOLGA6C, GPRC5B, GPRIN3, GPX6, GREM1, GUCY1A1, H3C13, H3C14, HCRTR1, HDGF, HEATR9, HEPN1,
HES2, HIGD2B, HMGXB3, HPF1, HSD3B2, IPO5, IRGM, KCNS1, KHDC3L, KRT81, LAMP5, LGI1, LOC728743, LRRTM3, MAGEA12, MAP2K1, MAP3K7CL, MCMDC2, MED17, MFAP5, MIEF2, MORN3, MORN5, MRC1, MRPL53,
MS4A3, MT1M, MYOT, MYZAP, N4BP1, NAT2, NFIB, NFILZ, NOX3, NPPA, NPPB, NPR3, NPY, NRN1, NXPH4, NYX, OR1I1, OR52P1, OR6F1, PABPC1L2A, PAIP2, PASD1, PCDHB10, PCDHB9, PEAK3,
PHLPP2, PKD2L1, PNKP, POLE2, POU3F2, POU4F1, PPP1R3F, PPP2R5C, PPP6R1, PRDM6, PRRC2B, PRSS36, PSD2, PSG11, PYHIN1, RAB41, RAD51AP2, RGPD3, RGS22, RLN3, RNASE11, RNASEH2B, ROPN1B, RPAP3, RSPH4A,
RSRP1, RUNX3, SAA1, SCNN1G, SEL1L2, SELPLG, SEPTIN12, SERP2, SHBG, SIAH3, SIGLECL1, SIX1, SIX3, SLC17A6, SLC22A14, SLC22A16, SLC22A6, SLC25A31, SLC30A5, SLC36A3, SLC7A1, SLC9A4, SLCO1C1, SLCO4C1, SLX1A,
SMAD6, SMPD1, SMR3B, SOX9, SPAG6, SPATA12, SPEF2, SPINT4, SPMIP3, SPRR2A, SPRR2D, SQOR, SRRM1, ST6GALNAC1, STAP1, STMN4, SUSD2, SYNPO2L, SYT15B, SYTL1, TAF1B, TAF7L, TCAP, TEKT5, TENT5D,
TG, TLR8, TMC8, TMEM132C, TMEM181, TMEM212, TMEM270, TMEM275, TMEM71, TNFAIP8, TRAK2, UMODL1, VSX2, YBEY, YIPF7, ZAR1, ZDHHC19, ZNF492, ZNF880

Silenced gene: NKRF
